Gene set: Pemigatinib_NCI-H596
Species: Homo sapiens
Database: Harmonizome dataset Tahoe Therapeutics Tahoe 100M Perturbation Atlas
Description: Pemigatinib perturbation in NCI-H596 cell line (Tahoe Therapeutics)
Set type: drug perturbation
Association: gene-drug perturbation associations by differential expression of gene following drug perturbation
Measurement: gene expression by RNA-seq

Increased expression (100):
DTNA, DDX1, ZNF292, ZSWIM6, LPP, IGF2, ZFAND3, PICALM, FNDC3B, SETD5, PARD3, COL6A3, NRG1, EXT1, RBPJ, TCF7L2, HSP90AA1, RPS6, ZEB1, P4HB, ITSN2, PNISR, SP100, ERO1A, HMGA2,
DST, RPS19, RPS8, THSD4, BIRC6, UBE2B, ZNF638, RPL23, ATP2B1, PPIG, FTL, NFIB, FHIT, RC3H1, PNN, PCBP2, FXR1, MLEC, P4HA1, WDFY3, MEF2A, GAPDH, SCD, TBC1D22A, GPC6,
PKM, PLOD2, FNDC3A, ITSN1, NAMPT, QKI, DCBLD2, ARIH1, HDAC8, PHLDA1, IGF2BP2, USP34, GIGYF2, OSBPL8, ZFHX3, SMARCC1, KDM6A, BRAF, HNRNPU, CTNNB1, HSPA5, RPL34, UBE2K, LRPPRC, SMYD3,
DSTN, MYCBP2, ANKHD1, SNX9, SOS1, FNIP1, RPL35A, SCAF11, EIF1, ZBTB20, SIK3, RAB2A, AK1, PPFIBP1, SLC38A2, CUX1, NFIA, CUL3, NALF1, BTAF1, CTNND1, NIPBL, SMC5, CDK6, MAP1B

Decreased expression (100):
FN1, VIM, POTEF, CD55, HSP90B1, EFNA5, FTH1, KMT2C, PTK2, ANXA2, IGFBP3, DOCK5, CDH13, GPRC5A, HUWE1, PSD3, LUC7L3, FAM13A, PABPC1, TPT1, ERC2, SENP6, GMDS, DSCAM, ARB2A,
PRKCA, INHBA, EGFR, AKAP12, IMMP2L, MSI2, FAF1, UBE2E2, SLC2A3, AFF4, RHOBTB3, PDE4D, HELZ, COL6A1, NAP1L1, RPLP1, OLA1, PRRC2C, CANX, DOCK4, GFPT1, VMP1, PITPNC1, RPLP2, HNRNPC,
FLNB, BNIP3L, CD44, TSC22D2, SOX4, ZMYND8, USP3, RAN, SAMD4A, GPHN, WSB1, TFG, RCOR1, PTTG1IP, MKLN1, ANKRD12, SF3B3, MAML3, MYOF, TTC3, SMURF2, TMSB10, CD2AP, TRIO, PGK1,
LIMS1, RABGEF1, ASPH, SBF2, RPS12, ZC3HAV1, MMAB, TRA2A, FBXW7, PDE3A, PRELID2, PDE10A, ELF2, DPP10, ZCCHC7, KCNQ5, VCL, SSBP2, ARMH4, NBAS, REV3L, MAPKAP1, YEATS2, SRP54, STAG2
